Gene list: CPC012 SKB 24H-mls-0435555.0001-10.0
Species: Homo sapiens
Database: Enrichr library LINCS L1000 Chem Pert
Set type: genes differentially expressed after treatment with a drug or compound
Resource: https://clue.io/

Up-regulated or higher (60):
- ABCA5 (ATP binding cassette subfamily A member 5)
- ABCA6 (ATP binding cassette subfamily A member 6)
- ACTL7B (actin like 7B)
- ADAMTS8 (ADAM metallopeptidase with thrombospondin type 1 motif 8)
- ALDH9A1 (aldehyde dehydrogenase 9 family member A1)
- ALDOA (aldolase, fructose-bisphosphate A)
- AP2S1 (adaptor related protein complex 2 subunit sigma 1)
- APMAP (adipocyte plasma membrane associated protein)
- ARID4B (AT-rich interaction domain 4B)
- ASPN (asporin)
- BSPRY (B-box and SPRY domain containing)
- BTNL3 (butyrophilin like 3)
- C5 (complement C5)
- CASP1 (caspase 1)
- CCL25 (C-C motif chemokine ligand 25)
- CDC14B (cell division cycle 14B)
- CHEK1 (checkpoint kinase 1)
- CLCNKB (chloride voltage-gated channel Kb)
- CPNE6 (copine 6)
- CPOX (coproporphyrinogen oxidase)
- DICER1 (dicer 1, ribonuclease III)
- EDNRB (endothelin receptor type B)
- EIF4EBP1 (eukaryotic translation initiation factor 4E binding protein 1)
- ENPP1 (ectonucleotide pyrophosphatase/phosphodiesterase 1)
- FBN1 (fibrillin 1)
- FOXC2 (forkhead box C2)
- FSCN1 (fascin actin-bundling protein 1)
- GMPPA (GDP-mannose pyrophosphorylase A)
- GPX3 (glutathione peroxidase 3)
- HLA-DRA (major histocompatibility complex, class II, DR alpha)
- HNRNPH2 (heterogeneous nuclear ribonucleoprotein H2)
- HSP90B1 (heat shock protein 90 beta family member 1)
- HSPH1 (heat shock protein family H (Hsp110) member 1)
- HUNK (hormonally up-regulated Neu-associated kinase)
- HUS1 (HUS1 checkpoint clamp component)
- IGF1R (insulin like growth factor 1 receptor)
- ITCH (itchy E3 ubiquitin protein ligase)
- KLHL35 (kelch like family member 35)
- MELK (maternal embryonic leucine zipper kinase)
- MPC2 (mitochondrial pyruvate carrier 2)
- NREP (neuronal regeneration related protein)
- PHKB (phosphorylase kinase regulatory subunit beta)
- PPP2R5B (protein phosphatase 2 regulatory subunit B'beta)
- PPP2R5C (protein phosphatase 2 regulatory subunit B'gamma)
- PRKCQ (protein kinase C theta)
- PSORS1C2 (psoriasis susceptibility 1 candidate 2)
- PTGES (prostaglandin E synthase)
- RABGAP1L (RAB GTPase activating protein 1 like)
- SFI1 (SFI1 centrin binding protein)
- SLC25A13 (solute carrier family 25 member 13)
- SLC30A3 (solute carrier family 30 member 3)
- TASOR2 (transcription activation suppressor family member 2)
- TMEM132A (transmembrane protein 132A)
- TMEM230 (transmembrane protein 230)
- TRPM3 (transient receptor potential cation channel subfamily M member 3)
- UBE3B (ubiquitin protein ligase E3B)
- ZNF10 (zinc finger protein 10)
- ZNF586 (zinc finger protein 586)
- ZNF821 (zinc finger protein 821)
- ZNF83 (zinc finger protein 83)

Down-regulated or lower (54):
ABCF2, ADO, AHNAK, AIMP2, ANGEL2, ASAP3, ASMT, ATXN2, BEND5, BLCAP, BNC2, CARD10, CDH6, CEP97, CHN2, CIB2, CLIC4, CMA1, CSPG4, DECR2, DRD1, FN3K, GBE1, HAT1, HDGFL3,
IER3IP1, IGFBP1, ITGB3, KAZN, KLHL20, LAMB4, LINC01565, NPHS2, OPRM1, PLEKHH3, PLP1, POLR1HASP, POP4, PPP1R3A, RPA1, RREB1, SLC26A1, TCF3, TESK1, TLK1, TMT1A, UBR7, ZNF839, ZNF84, ZNF93,
ZNHIT1, ZNRF4, ZP2, ZPBP
